Organism: Homo sapiens
Source: Enrichr library LINCS L1000 Chem Pert Consensus Sigs
Set type: genes differentially expressed after treatment with a drug or compound
Resource: https://maayanlab.cloud/sigcom-lincs/#/Download

Up-regulated or higher (246):
AAMDC, ADIRF, AEBP1, AFF1, AHNAK2, ALAS2, ALCAM, ALDH3B1, ALDH3B2, ALDOA, AMPD3, ANO1, AREG, ASAP1, ASPN, ATIC, ATP1B1, ATP2A3, B4GAT1, BANK1, BBX, BGN, CA2, CASP2, CCND1,
CDH1, CFAP298, CFD, CFTR, CHEK1, CHMP4A, CLEC3B, CNTN1, COCH, COL10A1, COL11A1, COL14A1, COL15A1, COL18A1, COMP, COQ8A, COX7A1, CRIP1, CST6, CSTA, CSTB, CTNNB1, CTNND1, CXCL8, CYTL1,
DCLRE1C, DCN, DCTD, DDIT4, DEFB1, DHCR7, DKK1, DLX5, DMBT1, DSP, E2F3, ECM2, EDNRA, EIF2S3, ENPP1, EPCAM, EPHA3, ESR1, F13A1, F2RL1, FA2H, FABP4, FADS2, FBLN1, FBXO2,
FCGBP, FGFR1, FLRT2, FMOD, GAA, GALNT6, GJA1, GMDS, GNAS, GOLGA8A, GOLM1, GPSM2, GPX4, GSE1, GSTP1, HACD3, HAL, HMGA1, HMGCS1, HMGN3, HNRNPL, HOXC6, HTRA1, ICAM3, ID3,
IDI1, IFI27, IFI6, IFITM1, IGFBP6, IGLL1, IRF7, ITGB4, ITGBL1, JADE1, KDM6A, KDM7A, KLF5, KLHL21, KLK10, KMT2A, KRT1, KRT14, KRT5, KRT6A, LAMA5, LIMCH1, LOX, LRRC15, LSM5,
LTB, LTBP3, LUM, LYPLA1, MAB21L2, MAGED1, MAN1A1, MAP1A, MAP1B, ME1, METRN, MKI67, MKNK2, MMP11, MRPL23, MSMO1, MSRB2, MSX1, MT1F, MTUS1, MXRA5, MXRA8, MYH10, MYO1B, NBPF10,
NFAT5, NFATC3, NMU, NOTCH3, NPIPA1, NPIPB3, NT5E, NUTF2, OAT, OLFML2B, OPHN1, P4HA1, PAK6, PCDH9, PCOLCE, PDCD4, PDE1A, PEG10, PENK, PERP, PHF10, PI3, PIP5K1B, PKP1, PLEC,
PLSCR4, PNPLA3, PPOX, PRDX2, PRELP, PRODH, PROM1, PTPN13, RAB25, RABGAP1, RCAN2, REEP1, RELN, RNF141, RPL36, RPS27L, S100A14, S100A7, S100A8, SCD, SELENOP, SELENOW, SFPQ, SLC25A37, SLC2A1,
SLC30A1, SLC75A1, SLC7A5, SLIT3, SMC1A, SORBS3, SORD, SPINT2, SPTAN1, SPTBN1, SSR3, STK32B, STMN2, STT3A, TAC1, TCF4, TF, TFF3, THBS2, TIMP3, TLE1, TM4SF20, TM7SF2, TMEM47, TPBG,
TPPP3, TRIM29, TSKU, TSPAN13, TSPAN8, TXNIP, UBA1, UCP2, VAT1, VPREB1, WSB1, XK, XPO7, ZC3HAV1, ZFHX4, ZMYND8, ZNF160, ZNF165, ZNF586, ZNF652, ZNF721

Down-regulated or lower (246):
ACADVL, ACSL1, ACTC1, ADAMDEC1, ADO, ADORA2B, ALOX5AP, AOX1, APOBEC3G, APOC2, AQP9, ARFGAP3, ARMC1, ATF3, ATG101, AZGP1, BATF3, BBOX1, BIN1, BPGM, BTG3, C1QA, CAPG, CCDC88C, CCL4,
CCL5, CCR5, CD2, CD247, CD3E, CD69, CD86, CD8A, CDC42EP3, CDC50A, CHI3L1, CHL1, CITED2, COL4A5, COPS7A, COTL1, CPB1, CPD, CPM, CSRP1, CTPS1, CTSL, CTSW, CUX1, CUX2,
CXCL10, CXCL11, CXCL13, CXCL9, DACH1, DCTN3, DDX3Y, DNAJB1, DNAJB14, DSTN, DUSP1, DUSP2, DYNLT1, ECHDC2, EEF1AKMT3, EFNB3, EGR2, EIF1AY, ELP5, ENC1, EPB41L3, ERAP2, FBXL5, FCER1G, FCGR2A,
FCGR2C, FGL2, FOXG1, FPR3, GABRP, GBP1, GC, GGH, GLIPR1, GNLY, GNS, GRIA2, GZMA, GZMB, GZMH, GZMK, HOPX, HOXA5, HOXB2, HSPA6, HSPB8, ID4, IGSF6, IKZF1, IL10RA,
IL13RA1, IL2RB, IL7R, ITGAE, ITK, KCNMB1, KDM5D, KIF5B, KLK2, KLRB1, KLRD1, KLRF1, KRT7, LAP3, LAPTM4B, LCK, LCP1, LGALS1, LILRB4, LMO4, LRRC17, LTF, LYPD1, MAGEA3, MAGEA6,
MAGEH1, MAN1C1, MAP3K5, MAP4K3, MAPK1IP1L, MBTPS1, MCAM, MCOLN1, MEIS1, MELK, MICAL2, MICU2, MMP12, MS4A4A, MS4A6A, MSMB, MTF2, MTMR11, MYBL1, MYCL, NCKAP1, NELL2, NID1, NKG7, NMT2,
NOX4, NPTX2, NR2F1, NUP85, ORM1, P3H2, PAGE4, PALLD, PARP2, PCNA, PDE4A, PDK4, PDLIM3, PHACTR2, PHLDA1, PIN1, PLA2G7, PLAT, PLBD1, PLK2, PLSCR3, PMM1, PRF1, PRKACB, PSCA,
PSMD3, PTGER4, RAB40B, RAB4A, RASGRP1, RBP1, RGS2, RHOB, RHOBTB3, RNF167, RORA, RPS4Y1, RPS6KC1, RRS1, S100P, SAMSN1, SDC2, SERPINE2, SGPL1, SH3GL3, SLAMF7, SLC25A11, SLC25A32, SLC25A4, SMAD3,
SNAI2, SNRPB, SNX10, SORL1, SOSTDC1, SPON1, SRC, SRGN, SRR, STAT4, STK38L, STUB1, SYNE2, SYPL1, TARP, TCF21, TCTA, TGM2, TIGAR, TIMM9, TLE4, TLR4, TMEM14A, TMEM158, TMEM176A,
TMEM176B, TMSB15A, TNFSF10, TNFSF4, TP53I3, TRAF1, TRIB2, TSPAN6, TSPYL5, TYMP, TYMS, TYW2, UBB, UBE3B, UGT2B17, VLDLR, WIPI1, WT1, WWTR1, XCL1, ZZEF1

Gene list: SA-1458163
